Organism: Mus musculus
Source: Enrichr library Gene Perturbations from GEO
Set type: genes differentially expressed after knockdown, knockout, mutation or overexpression of the named gene
Resource: http://www.ncbi.nlm.nih.gov/geo/

Up-regulated or higher (308):
2700079J08Rik, A130040M12Rik, Aass, Abhd14b, Acat3, Acbd5, Aco2, Acox2, Acp5, Acsl1, Agt, Agxt, Ahcy, Ahsg, Ak2, Akr1a1, Alb, Aldh1l1, Aldh2, Amacr, Ambp, Amdhd1, Ang, Angptl3, Apcs,
Apoa1, Apoa2, Apoa5, Apob, Apoc3, Apoe, Apoh, Aqp1, Por, Asic5, Asl, Ass1, Tat, Atosa, Atp5mc3, Atraid, B2m, BC089597, Bcap31, Bckdha, C2, C3, C6, C8a, Ca3,
Cat, Cct6a, Cdo1, Ces1c, Ces1d, Ces1e, Ces1g, Ces2a, Cfi, Chchd10, Clec4g, Clu, Col18a1, Colec11, Cox4i1, Cox5b, Cox6a1, Cox7a2, Csrp2, Cth, Ctsa, Ctsh, Ctsl, Ctss, Ctsz,
Cyb5a, Cyc1, Cyp1a2, Cyp2c23, Cyp2d26, Cyp2d9, Cyp2e1, Cyp39a1, Cyp3a13, Cyp4f15, Cyp7b1, Cyp8b1, Dbt, Dcn, Dhtkd1, Dhx40, Dpyd, Dpys, Echdc2, Ecm1, Eef1b2, Eef2, Efhd2, Ei24, Elob,
Enpep, Ephx2, Etnk2, Etnppl, Eva1a, F10, F2, F5, F7, Fah, Fam47e, Fau, Fbp1, Fcna, Fetub, Fga, Fh1, Fmo1, Fmo3, Fmo5, Foxa3, G6pc1, Gadd45g, Gde1, Gls2,
Gm10268, Gm10269, Gm12191, Gm12481, Gm16409, Gns, Got1, Grn, Gstk1, Gstm1, Gstp1, Gys2, H2-D1, H2-Q7, H2-T23, H6pd, Hal, Hba-a2, Hbb-b1, Herpud1, Hgd, Hint1, Hp, Hpd, Hpn,
Hpx, Hsd17b10, Hsd17b6, Hsd3b2, Hsd3b5, Hspa8, Iah1, Dap, Igf1, Igfbp1, Igfbp2, Inhca, Inmt, Insig1, Iscu, Itih2, Klf15, Klf9, Klkb1, Kng1, Krt18, LOC100044627, LOC100503055, LOC100503721, Lpin1,
Lpin2, Mafb, Man2a1, Masp2, Mat1a, Mdh2, Mir22hg, Mknk2, Mrc1, Mrfap1, Mup3, Ndrg2, Ndufa13, Ndufb10, Ndufb7, Ndufc1, Ndufs5, Ndufs7, Ndufv1, Nfkbia, Nherf1, Nipsnap1, Nkiras1, Nnmt, Noct,
Nrn1, Oaf, Oat, Pah, Paics, Pcbp2, Pck1, Pde3b, Pex39, Plin5, Rbp4, Pon1, Ppib, Ppp1cc, Ppp1r3b, Ppp1r3g, Pptc7, Proc, Pros1, Psma4, Ptprf, Pxmp2, Pzp2, Rdh7, Rdh9,
Reep6, Retreg1, Rpl11, Rpl13a, Rpl14, Rpl14-ps1, Rpl17-ps9, Rpl18, Rpl18a, Rpl19, Rpl22l1, Rpl23, Rpl27a, Rpl28, Rpl31-ps17, Rpl34, Rpl35, Rpl35a, Rpl36, Rpl37a, Rpl38, Rpl39-ps1, Rplp0, Rplp2, Rps11,
Rps14, Rps15, Rps23, Rps25, Rps27a, Rps27rt, Rps28, Rps5, Saa3, Saraf, Sds, Scarb2, Scd1, Sdc1, Sdc4, Selenbp1, Selenop, Sephs2, Serpina1b, Serpina1c, Serpind1, Sirt3, Slc17a2, Slc25a15, Slc25a51,
Slc38a2, Slc38a4, Slc7a2, Snhg8, Xdh, Sparc, Sptssa, Stard10, Stbd1, Sult1a1, Sult2a8, Tfr2, Thoc7, Tmbim6, Tmem256, Tmsb4x, Tmt1b, Tob1, Tpmt, Trp53inp1, Ttc36, Ttr, Ubc, Uba52, Ugp2,
Ugt2a3, Uox, Upp2, Usp2, Vdac2, Vsig4, Vtn, Wdr82

Down-regulated or lower (292):
Ttpa, H2bc4, Lpgat1, Adhfe1, Hmgcs2, Parp9, Rps2, Msmo1, Plbd1, Vnn1, Lamp2, Serpina10, Bdh1, Fabp1, Ugt2b1, Elovl6, Hmgn2-ps1, Ldha, Aldob, Atg5, Pygl, Ebpl, Ndufb3, Mttp, Nit2,
Bbox1, Aldh1a1, Mug1, Mbl1, Arg1, Tacc2, Csrp3, Cyp2c39, Hsd17b11, Ephx1, Nlrp12, Fabp2, Leap2, Lrg1, Cyp4a12a, Gpat3, 1200015M12Rik, Igtp, Cd81, Glrx5, Cycs, Hacd3, Akr1c6, Serp1, Aadac,
Lap3, Cideb, Pdia6, Pecr, Serpina3m, Comt, Hamp, Cyp2c29, Cxcl1, Dhrs3, Fgg, Steap4, Pcx, Glyat, Prg4, Calr, B3galt1, Gstz1, Serpina3n, Serinc3, Serpina1a, Mpc1, Nat8f2, Cpt1a, Apoa4,
Hsd3b3, Me1, Psmd6, Sdhb, Apoc4, Ghitm, Slc25a13, Hao1, Mgst1, Ftl1, Cyp2j5, Kdm2b, Sar1b, Idi1, Akr1c14, Hsd3b7, Rarres1, Iigp1, Deptor, Prxl2b, BC094435, Hsd17b12, Saa4, Rnase4, Mt2,
Hmbs, Slc27a5, Cyp2c50, Pnpla7, Fgl1, P4hb, Afm, Hadh, Pank1, Ces3b, Plin2, Hspd1, Tfpi2, Hsd11b1, Mst1, Serpina11, Hmgcl, Apof, Glud1, Dnaja1, Abcg2, Eci2, Gstt1, Slc25a47, Spcs3,
Gm6788, Adtrp, Ugt3a2, Ak3, Hsd17b4, Abhd1, Bkgd, S100a10, Tram1, Ube2e1, Slc2a2, Id2, Rida, Gjb1, Ugdh, Sord, Mup10, Ppara, Neat1, Abcb4, Paqr9, Elovl5, Fam25a, Fggy, Aadat,
Gm3579, Zfp874a, Ces2c, Pebp1, Mug3-ps, Cmbl, Aldh1a7, Ces2e, Pnp2, Hsp90b1, Crp, Dbi, Slc10a1, Fdx1, Uqcrfs1, Ubb-ps, Gnmt, Dstn, Dnajb9, Gpx1, Cyp2f2, Adipor2, Slco1b2, Ndufa6, Gsta3,
Tprkb, Itih4, Mup7, Bri3, Lactb2, Amy1, Rps9, Acat1, Aldh6a1, Idh1, Abcb11, Rpl21, Scarb1, Pcbd1, Cyp2b10, Fgb, Acad11, Pfn1, GM3601, Inpp5b, C4bp, Cyp4a10, Aldh8a1, Cyp2c70, Hsd17b13,
Wfdc21, Orm1, Ech1, Thrsp, Acadm, Manf, Prdx1, Hacl1, Lgals8, St3gal5, Orm2, Slc47a1, Sult1d1, Pgrmc1, Tpi1, Decr1, Sec14l4, Chp1, Tmem205, Bnip3, Ifitm3, Suclg2, Retsat, Tlcd2, Ndufa3,
Ugt2b36, Cyp3a11, Fasn, Eif4a2, Cyp4a14, Cyp2a5, Hebp1, Ppia, Gm13363, Phyh, Cpb2, Arhgef26, Itih3, Glo1, Txn1, Khk, Shmt1, Cox6c, AI195470, Cyp17a1, Gm2788, Agmat, E430024C06RIK, Msrb1, H2bc22,
Slc38a3, Scp2, Ndufv3, Pnp, 1700123O20Rik, Cd302, Lgals9, Bhmt, Slc17a3, Mfsd2a, Kmo, 0610005C13Rik, Tdo2, LOC100048884, Apon, Pdhb, Vkorc1, C8g, Ugt2b35, Adk, Rgs16, Rgn, Ddah1, Nudt7, Pigr,
Nipsnap3b, Hpgd, Slc37a4, Saa1, Cyp2c68, Grhpr, Arrdc3, Slc22a1, Ccl9, Prxl2c, Sec14l2, Hsd17b2, Xbp1, Sdr42e1, F13b, C1qbp, Ttc39c

Gene set: Acadm KO mouse GSE37546 sample 449
Study: GSE37546
